ASCL1 (DataSet_03_016)
Homo sapiens, KnockTF

Method: differential expression after knockdown or knockout of a transcription factor or cofactor; direction is not given

Most changed genes, in the source's order (500):
TECRL GPR174 COL24A1 NPBWR2 C1orf220 RERG UGT2B4 PDPK1 SH3GL1P1 FOLH1B RFPL1 TMEM71 RETN SNTN APRG1 PLSCR4 CA3 USP26 NCF2 TAS2R1 FLJ25758 ISX MRGPRX4 TSIX ZNF99
LOC100132077 SERPINB4 EPHX2 HOATZ EGF OR52A1 ZNF208 CCDC160 ZC3H11D PCDHGC5 LIPI KRTAP9-3 OR2B2 BPESC1 KRT12 DYDC1 OR2C3 KRT33B ANGPT4 BCAS1 LENG9 CLCF1 CCDC81 PRG4 IYD
BIRC7 TMC1 IAPP MRGPRF CYP27C1 HORMAD1 H2BC13 MC4R AKR1C4 LDHD SNORD114-3 CYP2C19 ANKHD1 C3orf18 CTXN3 MYO18B EGLN2 C19orf18 IL24 IL36R FSTL5 SLC26A6 ACMSD IMPG2 PNPLA1
PNLIPRP3 CUBN KHDC1L EYS UCP1 FAM81B PLA2G7 GTF2A1L OR7A17 POLR3E ADH1A DDX53 HES7 MAGEB18 KRT20 OLFML3 MGP DPP10 ICAM3 ONECUT1 SP5 CPN2 SIAH3 DRC10 POU1F1
SOST MYOT EXTL1 KRTAP19-3 CYP7A1 FBXO39 HTR2B GAS8-AS1 REDIC1 VTCN1 AKNAD1 BRME1 SPINK1 ABCG5 ANKRD2 TBX22 PABPC5 DEFB132 IL7 OR6A2 DEFB125 CCDC140 TIMP4 CCDC68 GIMAP7
RSPH1 LOC253573 GDF5 CDH18 CRYGN BST1 CD300LF KCNN2 CFAP161 HCRTR2 IZUMO2 BCORP1 IL2RG MAEL FAM47E SLC28A3 OPCML SAXO1 ELK3 CTCFL SLC25A41 SLCO1B1 MAGEA1 SNX8 KRTAP3-2
RNF5 DYNLRB2 MYO1H WT1-AS LINC01590 COL6A6 TAS2R7 MYBPC2 STATH UBQLN3 GRHL3 ANKRD34A LPAR5 ASB17 MTCP1 CXCR1 MAGEB6 HEPACAM2 TOP1P2 LHX8 LECT2 CXCR2 LINC01553 ODAM SLC23A1
RNF186 ADAMDEC1 OLFM4 IL27 MMRN1 CLDN20 HTN1 CRTAM EMX2 ZNF296 FTHL17 NTN3 KCNJ1 PCDHB17P PROK1 ARHGEF33 NDST3 DEFB108B CFAP57 CNGA1 ARL11 CDC14C LOC100129620 SELE AFM
PKD2L2 KIF17 ITGA5 GPC5 PCDHB5 DNASE2B CRYAA SLC30A10 OR5E1P AOC2 IL22RA2 POM121L10P OXGR1 LUM GJB1 PRSS50 ADGRG7 GZMM MYF5 THEM5 KLHL32 D2HGDH SMPX OR5V1 OR1A1
FAM153A SLC39A12 ZNF560 ZIC3 UGT2B28 NACA2 KRTAP4-4 H2BC17 PPM1M TEX13B TMEM225 TLL1 SATB2 TMEM26 CSGALNACT1 DAB1 SCGB1A1 H2BC4 RBM24 MMP3 H2BC3 HYDIN GABRG2 MAGEA11 FCGR1A
SLC5A4 MAS1 LINC01554 ZNF300P1 HSBP1L1 ZNF154 GTPBP10 SEC14L3 MYH7 CFC1B PRSS37 CCR1 ZBTB16 FREM2 FAP EGFEM1P ASB15 BCHE MYH7B RAB40A CCL24 CPO TAS2R40 SMR3B TTR
PDE6C SSX2B NLRP14 FLJ16779 UCN3 MYH13 MIA MSH4 MIRLET7D GKN2 GPR75 SERPINB11 LRP1B GJA1 KCNQ4 SAMD13 LRRC17 TMEM190 IL9 CFAP107 SCUBE1 GNAT3 UGT1A6 FETUB ATP13A5
SLC9A2 CALR3 KLRC4 GHR AIRE TTC16 CCDC17 HSF5 SLC22A12 JAKMIP3 SLC28A2 LGALS13 SPESP1 WNK4 NEUROD4 TDRD6 CST11 FSIP2 IL17A PLIN1 ANO3 ABCC6P1 OLIG3 SFRP4 MIR4296
ZMAT1 ADGRF2P TMED6 P2RY1 CASP5 CFH LRRC19 NTN4 C4BPB ATP10D LRRC2 RGS7BP G6PC2 CCZ1 ZNF366 AGAP4 KIAA1210 TAS2R9 AKAP4 GPR45 REG3G MAP1LC3B2 UGT1A1 AGAP9 UMOD
FZD10 PRAMEF10 AFMID NCAM2 NEUROG3 IFNA5 KDR OR1A2 TNFSF14 IL13RA2 SPHKAP PGR POU5F2 IL33 TMEM140 MC3R PNPLA5 NINJ2 OGN CD226 DAPK3 KIAA1614 C1orf94 CD247 KLK5
ETV4 MAP7D2 CCDC144A C5AR1 ATP6V1B1 TRPM4 POU3F4 PSG3 WBP2NL CRHBP TCHH LOC152225 IL17F LELP1 LOC284632 KCNE5 CLDN16 LRRC39 NPY1R BRDT CCDC70 NLRC3 LGI4 OR1J2 PDC
HSPB7 CCDC102A SP7 HYAL1 SPP2 OR11A1 LINC02880 OR5AK4P ZNF365 LRRC32 DPYS REG1CP WDR86 B3GAT1-DT RPTN GPRC5A TDO2 SPINK13 SLCO6A1 TMEM88 MALL LEP RPE65 CD1B GPR84
GPX5 KIF2B RSPO4 IQCF3 CST9L ASGR2 ANKRD45 ABCA9 ART5 CEMP1 CYSLTR1 HIGD1B TTTY11 PSTPIP2 C7orf57 SEMA3G OTOR CAPN8 TLR1 MYL9 SAG KIR3DL1 TBX21 SPMIP3 DLL4
ZSCAN4 KRTAP11-1 PHYHIP OR13C4 SULT1B1 KLRD1 PRSS35 TCP10L3 LGALS2 SLC38A4 CDH12 WNT8B PRL RNF31 KANK3 OR2L1P TYROBP CCL27 CBLN4 FAM163A CAPN14 LOC440704 CXorf58 FGF19 PMP2
NLRP12 LCE2B MYBPH ABCA12 MS4A2 GNA14 CXCL9 TLR5 VSIG4 SOX21 TBX20 LY6D PRSS21 MME CCL18 DYNLT5 ASZ1 TNFRSF17 ZNF157 NCF1 CLEC1A TMPRSS11E CRCT1 BAAT TYRP1
